# BRD-K04321001

Organism: Homo sapiens
Source: Harmonizome dataset LINCS L1000 CMAP Chemical Perturbation Consensus Signatures
Set type: small molecule perturbation
Association: gene-small molecule associations by differential expression of gene following small molecule perturbation
Measurement: gene expression by L1000 assay

Increased expression (45):
SUZ12 SLC19A3 EPB41L2 CLIC1 DNAJC12 NDST4 NUDT7 GGCT EMID1 SOHLH2 RHOT1 NPTX1 DPY19L1 STX1A NENF RGS17 MAF BEX3 LGSN PKP2 TEAD3 BACE2 MUC13 SLC44A1 HS2ST1
NHS PCDHA5 PSEN2 DDN RAB3IL1 JAKMIP2 FADS1 STC1 CYCS FRK ZW10 TMEM212 SMTN PBRM1 ZC2HC1A NFE2L3 CCT6A PHF24 RELN PBLD

Decreased expression (59):
IKZF1, COPS7A, SLC2A5, MTUS2, ITGB6, CD27, PAX5, RNASEL, NFKBIB, TXNDC9, TRAF3IP2, RAB4A, PLCG2, ALDH1A1, CSRP1, CYRIA, RHOH, SLC15A2, CHERP, TCL1A, AKAP13, SLC2A10, CNTRL, B9D2, WASHC4,
CYB561, TNFSF10, TBC1D9, TMEM243, IL12RB2, PCDHGA9, KLF4, PHB2, SLC35D1, VPREB3, DNAH9, PDE4B, RAPGEF2, BLNK, CD79A, BMP15, FUT6, TMEM204, TCF7L2, RRAS2, VPS13D, GAB1, BCAS4, ARSD, DUS1L,
PPARA, CCDC91, SEC24B, IPPK, CYBB, BMP7, TRAK1, SPTBN1, SBNO1
